Organism: Homo sapiens
Source: Harmonizome dataset NIBR DRUG-seq U2OS MoA Box Gene Expression Profiles
Set type: drug perturbation
Association: gene-drug perturbation associations by differential expression of gene following drug perturbation
Measurement: gene expression by RNA-seq

Increased expression (19):
- MT1E (metallothionein 1E)
- RPS2 (ribosomal protein S2)
- AUP1 (AUP1 lipid droplet regulating VLDL assembly factor)
- PPP1R14B (protein phosphatase 1 regulatory inhibitor subunit 14B)
- SH3BGRL3 (SH3 domain binding glutamate rich protein like 3)
- MYL12A (myosin light chain 12A)
- HRNR (hornerin)
- FTL (ferritin light chain)
- CLIC1 (CLIC family member 1)
- ITGB5 (integrin subunit beta 5)
- SERF2 (small EDRK-rich factor 2)
- RANBP1 (RAN binding protein 1)
- MT2A (metallothionein 2A)
- DRAP1 (DR1 associated protein 1)
- SSR3 (signal sequence receptor subunit 3)
- RHOC (ras homolog family member C)
- IMP4 (IMP U3 small nucleolar ribonucleoprotein 4)
- PABPC4 (poly(A) binding protein cytoplasmic 4)
- PPP3CA (protein phosphatase 3 catalytic subunit alpha)

Decreased expression (14):
- GSN (gelsolin)
- RPL18 (ribosomal protein L18)
- RPS3 (ribosomal protein S3)
- MAGED1 (MAGE family member D1)
- C12orf57 (chromosome 12 open reading frame 57)
- TMSB4X (thymosin beta 4 X-linked)
- RPL34 (ribosomal protein L34)
- CLTA (clathrin light chain A)
- TPM1 (tropomyosin 1)
- KRT17 (keratin 17)
- DDIT4 (DNA damage inducible transcript 4)
- HBP1 (HMG-box transcription factor 1)
- RRM2 (ribonucleotide reductase regulatory subunit M2)
- MFAP2 (microfibril associated protein 2)

Set: AA-74-OG49_10uM
Dose=10uM, Aminoglutethimide, Antiglucocorticoids;Aromatase Inhibitors targeting CYP11A1, CYP19A1, NR3C1 (Novartis, 2145)
Link: https://pubchem.ncbi.nlm.nih.gov/compound/2145
